Organism: Homo sapiens
Source: Harmonizome dataset Tahoe Therapeutics Tahoe 100M Perturbation Atlas
Set type: drug perturbation
Association: gene-drug perturbation associations by differential expression of gene following drug perturbation
Measurement: gene expression by RNA-seq

Increased expression (100):
HSP90B1, HSPA5, HSP90AB1, RPL4, RPL3, NPM1, RPL13A, RPS3, RPS12, MYH9, NAP1L1, HNRNPA1, PRELID2, MDM2, RPL26, GFPT1, RPS2, RPL23, ATXN1, EEF2, EREG, PTMA, EIF1, RNF145, RPL12,
PPP1R15A, RPS8, RPL37A, RPS17, DSCAM, RPL17-C18orf32, HSPA8, KLF6, RPL7, HMGB2, SRRM2, DDIT4, NAMPT, CCPG1, RPS19, RPLP1, KDM3A, RPS27A, RPL19, RPS15A, OGA, EIF4B, TXNRD1, HNRNPH1, NACA,
ARL6IP1, GDF15, RAD21, BTBD9, ENO1, PNISR, HYOU1, HSPD1, TNIP1, EIF2S2, RPSA, RPL5, CAMTA1, RPS27, EXT1, GARS1, CAMLG, EEF1B2, RPS5, ARHGEF12, PHF3, XPOT, KIF16B, PJA2, GCNT3,
RPL18, CANX, RB1CC1, TAF1D, JMY, PCCA, SPTBN1, EIF3A, RPL9, H1-4, ARHGAP5, RPS7, GBE1, GOLGA4, ABCB1, CTNND1, TOP2A, SEL1L, ANP32B, SUCO, RPL14, RPS16, CDK19, SQSTM1, TAF15

Decreased expression (100):
THSD4, GPRC5A, FLNB, CD55, POTEF, LGR5, MSI2, CALB1, EPS8, PABPC1, PTPRR, GAPDH, F3, MYO1E, ANXA2, IL1RAPL1, LMO7, IMMP2L, MYOF, PPP3CA, MX1, EZR, MAML2, PTPRG, TBC1D8,
ACTG1, MPRIP, P3H2, AKAP13, GMDS, COBL, PLAC8, SLCO1B3, RIMKLB, VCL, CUX1, UBE2H, ITGA2, SERPINB5, DDX60L, OXSR1, PTPRB, ACTN4, ITGB4, STAT1, RNF213, PLSCR1, WWC1, AOPEP, PHLDA1,
FBXO11, HLA-B, SP100, ZCCHC7, PARP14, LAMA4, RIGI, PKM, TCF12, SH3D19, LRRFIP1, RBM25, IFI6, TBL1XR1, SPINK13, DOCK5, DSG3, LRBA, DIAPH1, PTPRK, EIF2AK2, TPM1, SPON1, BCL2L1, PDE4D,
ARIH1, RPS6KA5, ANKRD17, C6orf132, ITGA6, PATJ, PCBP2, FOXP1, PALLD, ESYT2, CDK6, RAD51B, CEACAM5, RPS21, DENND1A, ANXA11, NPSR1, FAT1, SHROOM3, CEMIP, LPP, UBE3C, CARMIL1, PERP, MTHFD1L

Gene set: Pitavastatin (Calcium)_LoVo
Pitavastatin (Calcium) perturbation in LoVo cell line (Tahoe Therapeutics)
